# BRD-A45498368_WYE-125132_LNCAP_24_h_0.04_um

Organism: Homo sapiens
Source: Harmonizome dataset LINCS L1000 CMAP Signatures of Differentially Expressed Genes for Small Molecules
Set type: small molecule perturbation
Association: gene-small molecule associations by differential expression of gene following small molecule perturbation
Measurement: gene expression by L1000 assay

Increased expression (120):
ZNF587 HNRNPD ARID5B GOLGA8H ACSL3 CD44 IGF1R ZNF264 TENT5A MZF1 KDM5A RNASET2 CAMKK2 HSD17B11 SPDEF NEAT1 PKD1P1 BPTF TTC17 RSRP1 ENOSF1 RAPGEF2 RASSF2 SIDT2 BLTP1
NOTCH2NLA USP34 TFF3 COL9A2 BEX4 LAMC2 TRA2A GOLGA4 CPE IGFBP3 SYT17 PLXNA1 LDOC1 GDPD5 CIRBP ZNF91 PTPRE PLEKHA5 WSB1 YBX3 SLC25A36 DLG5 ATMIN EFEMP2 SH3BGRL
AMIGO2 TFPI2 SPARCL1 MAFF N4BP2L2 AAMDC ATP9A BICD1 F3 TUSC3 ERBB2 PNKP PTPRN2 KDM5D SEZ6L2 KLK3 IRS2 IDS DUSP4 SLC75A1 1060P11.3 KLK2 ABCC4 EFNB2 MAGED1
SLC25A6 GOLM1 BCAM ICA1 KDM3A TIMP3 TBX3 ANKRD36B NFAT5 TLE1 MAN2C1 SAT1 GABBR1 GOLGB1 TXNIP FXR1 SCG5 GOLGA8B KCNN2 GABARAPL1 RUFY3 RGL2 ALDH1A3 P4HTM NOP53
RPL31 EIF4B TPP1 COLEC12 ZNF83 PTN INSR OBSL1 ZSCAN18 SORBS3 GOLGA8A CST3 ZMIZ1 MAOA LOC100272216 HSP90B1 SPATA20 TOMM20 LAMB2 PLEKHB1

Decreased expression (154):
BRCA1, CDC45, MELK, TACC3, LMNB2, ATAD2, CDKN3, NTRK2, RPL39L, NEK2, ASF1A, KIF20A, GGCT, SUV39H1, CCNE2, MCM5, GINS1, DBI, PRIM1, TUBG1, CDC6, CD27, CENPA, EBP, FOXM1,
NCAPG2, SMC1A, NDC80, LMNB1, NPL, CDCA4, INSIG1, SPAG5, PHLDA2, TK1, GPX2, PIK3R3, CSTA, RRM1, ADM, PCLAF, LRIF1, TAGLN2, MTERF3, STC2, PCNA, CYCS, FANCI, PCK2, CHEK2,
AKR1C3, ENO1, NEMP1, CXCL5, FEN1, RRM2, SHMT1, ALDH1A1, IGHM, IGHD, IGL, OLFM1, WARS1, KIF18B, JCHAIN, CYP1B1, RFC4, TFRC, MCM10, EIF4EBP1, DSCC1, RFC5, EZH2, DHRS2, DDIT4,
RAD54B, BIRC5, ASNS, LIG1, CDK2, MCM6, MCM3, ORC6, ZWINT, DBF4, PSAT1, PRC1, POLA2, TPX2, PSPH, NUSAP1, PHGDH, CEP55, SLC7A5, SDC1, SPC25, UBE2C, ALDOB, ASF1B, MCM7,
TYMS, CDK1, PMAIP1, TRIP13, RFC2, BUB1, LMO4, CCNA2, NUDT1, MAD2L1, DHFR, DIO1, CENPU, GTSE1, RNASEH2A, APOBEC3B, GATM, TMPO, CENPM, DLGAP5, NCAPG, GINS4, GARS1, PBK, GINS2,
RAD51, KIF4A, CDC25A, KIF23, IL7R, MICB, STMN1, VRK1, SHCBP1, H2AX, FABP5, ZWILCH, HILPDA, RFC3, HJURP, CDC25B, PNP, LSM4, OIP5, MCM4, MCM2, CKS1B, MYBL2, MYBL1, ELOVL6,
TIMELESS, EXO1, DTL, AKR1B10
